TMEM35A
Homo sapiens, CM4AI KOLF21J CRISPRi Gene Perturbation Atlas, Harmonizome

Up-regulated genes (215):
ABCB11, ABHD17B, ACAD8, ADGRE3, ADRB3, AGXT2, AMHR2, ANKRD10, ANKRD30A, ANKS4B, ANXA13, ASB15, ASB9, ASIC1, ASPA, ATP6V0A4, AVPR1A, BCO1, BTBD16, BTN3A3, C18orf63, C20orf204, C2orf72, C6, CALHM5,
CAMK2B, CCDC154, CCDC88A, CCL27, CCNDBP1, CD79A, CEACAM21, CEP295, CEP63, CHAC2, CHRDL2, CIMAP2, CIMIP2A, CLEC18B, CNTF, COL2A1, CPA1, CSTL1, CTAGE9, CTH, CTRB1, DDN, DENND10, DLX4, DNAH2,
DOK2, DQX1, DST, DUXB, EGFL8, EMP1, ENTPD8, EPHX3, ETV7, FAM167B, FAM43B, FBXO16, FBXO40, FCER1A, FCMR, FCSK, FGF7, FKBP2, FPR3, GABBR2, GABRA6, GAD2, GIPC3, GML, GNLY,
GOLGA8R, GPHA2, GPR20, GPR52, GPR78, GPR83, HBA2, HBQ1, HLF, HMGXB4, HNF1A, IFI16, IHO1, IMPDH2, IQCF3, IRF5, ITPR3, IZUMO1, KCNV1, KLRK1, LAMP5, LANCL1, LDB3, LDHD, LHCGR,
LHPP, LINGO3, LOC122455342, LRRC25, LYZ, MAGIX, MLIP, MMD2, MOB3C, MST1, MUC17, MYMK, NBPF11, NCR3, NGFR, NKD2, NLRP3, NOX1, NPFFR1, NR1D2, NR1H4, NUDT18, NWD1, ONECUT3, OPRM1,
OR10G4, OR2A1, OR2F1, OR2L2, OR4D2, OR52P1, P2RY13, P2RY6, PADI3, PBX1, PCCB, PCDHA11, PCDHB12, PLA2G10, PLEK2, PNLIPRP1, PNMA5, POLE3, PPP1R3A, PRMT7, PRSS53, PSKH2, PTCH2, PTH1R, PTPRH,
RAG2, RAPSN, RASD1, RASL10A, RBP4, RGS4, RIPPLY2, RRH, SAMD15, SCRT2, SENP7, SETSIP, SHISAL2A, SHQ1, SKA3, SLA, SLC28A2, SLC51B, SLC9A3, SLCO1A2, SLCO2B1, SOHLH1, SP100, SPAG4, SPATA31C2,
SPATS1, SPDEF, SPEF1, SPEF2, SPINK4, STAB1, SULT1A4, SUPT20HL1, SYT15, TAS2R46, TDRD6, TDRD9, TEX46, TMEM132E, TMEM171, TMEM225B, TMEM71, TMT1B, TNFRSF18, TPCN1, TPPP3, TRIM15, TRMT10C, TRPC7, TRPV2,
TSFM, TSGA10IP, TTC12, TUBB8, TXNDC8, UBE2D1, UBE2V1, UGT2A1, UNC45B, USH1G, VWA3B, WDR87, ZNF184, ZNF280C, ZNF454
